Gene set: CRCGN017_MCF10A.TP53.M_24H:H15
Species: Homo sapiens
Database: Harmonizome dataset Carcinogenome Chemical Perturbation Carcinogenicity Signatures
Description: benzoin 11.16 um perturbation at 24 h in MCF10A.TP53.M (Carcinogenome)
Set type: small molecule perturbation
Association: gene-small molecule perturbation associations by differential expression of gene following small molecule perturbation
Measurement: gene expression by L1000 assay

Increased expression (5):
- ABCC5 (ATP binding cassette subfamily C member 5)
- AGR2 (anterior gradient 2, protein disulphide isomerase family member)
- COMP (cartilage oligomeric matrix protein)
- CNRIP1 (cannabinoid receptor interacting protein 1)
- TIMM22 (translocase of inner mitochondrial membrane 22)

Decreased expression (20):
HMG20B KRT14 WASHC4 CHMP4B MSN TXNDC9 RBM34 OSBPL8 SALL1 DPPA4 BCL2L13 ACTR6 CD81 BMP5 NOPCHAP1 MFSD12 PIP5K1C GGPS1 L1TD1 H1-0
